Gene set: alprostadil-6571
Species: Homo sapiens
Database: Harmonizome dataset CMAP Signatures of Differentially Expressed Genes for Small Molecules
Set type: small molecule perturbation
Association: gene-small molecule associations by differential expression of gene following small molecule perturbation
Measurement: gene expression by microarray

Increased expression (100):
EIF5A, GDE1, ACOT7, GDI2, YWHAZ, OCRL, SDHC, CALU, ACTB, MED6, TMEM131L, ISG20, PRPF4, CD55, ATP6V1A, COPS8, AKAP1, SLC30A1, FZD8, CXCL3, GAPDH, AP1S1, TSPAN4, IL1RAP, YIPF5,
PSAT1, NOTCH2, UBE4B, HSP90AB1, RNF24, CALD1, WDR1, PRNP, STC1, NEMP1, KLF6, ARPP19, F2RL1, SLC16A3, CLDN3, C6orf62, AQP3, B3GALNT1, FKBP10, PTGS2, SEMA3C, ELF3, RRM1, CRK, TMEM230,
SUPT20H, ME2, FUS, MSH6, GNL3L, ABHD6, FABP4, NCK1, GABPA, ARL14, SH2D4A, STIP1, TAGLN2, ZNF148, TMED2, CPQ, SERPIND1, RFC3, TAB2, ANGPTL4, MPZL1, LSM4, NMD3, CTH, MAT2A,
PLEC, ENO1, ALDH18A1, RBFOX2, PSEN1, GULP1, MAGEF1, USB1, DDX3X, DBT, MET, SYPL1, PRKDC, ALDH6A1, ANTXR1, USP34, FH, PPIF, HERC4, POLR2E, STK4, AP1AR, UBE2N, GPHN, SPAG9

Decreased expression (96):
- SAMD9 (sterile alpha motif domain containing 9)
- PRR15L (proline rich 15 like)
- MED23 (mediator complex subunit 23)
- IL1RAPL2 (interleukin 1 receptor accessory protein like 2)
- MN1 (MN1 proto-oncogene, transcriptional regulator)
- TNFRSF8 (TNF receptor superfamily member 8)
- KDM4D (lysine demethylase 4D)
- FOXC1 (forkhead box C1)
- SPIDR (scaffold protein involved in DNA repair)
- FBXL7 (F-box and leucine rich repeat protein 7)
- BIRC3 (baculoviral IAP repeat containing 3)
- IPPK (inositol-pentakisphosphate 2-kinase)
- SOX12 (SRY-box transcription factor 12)
- TMC5 (transmembrane channel like 5)
- RNF125 (ring finger protein 125)
- PDE12 (phosphodiesterase 12)
- PCDH12 (protocadherin 12)
- LYRM9 (LYR motif containing 9)
- BBC3 (BCL2 binding component 3)
- SORL1 (sortilin related receptor 1)
- NIPAL2 (NIPA like domain containing 2)
- CDADC1 (cytidine and dCMP deaminase domain containing 1)
- UNC13A (unc-13 homolog A)
- BATF3 (basic leucine zipper ATF-like transcription factor 3)
- ZBTB22 (zinc finger and BTB domain containing 22)
- LIMS2 (LIM zinc finger domain containing 2)
- TUBA3C (tubulin alpha 3c)
- EGF (epidermal growth factor)
- OR1D2 (olfactory receptor family 1 subfamily D member 2)
- CDK3 (cyclin dependent kinase 3)
- POLR1HASP (POLR1H antisense, pseudogene)
- PMCHL1 (pro-melanin concentrating hormone like 1 (pseudogene))
- PADI1 (peptidyl arginine deiminase 1)
- PKMYT1 (protein kinase, membrane associated tyrosine/threonine 1)
- TCTN2 (tectonic family member 2)
- SH3TC2 (SH3 domain and tetratricopeptide repeats 2)
- CENPT (centromere protein T)
- SPRR2B (small proline rich protein 2B)
- MYO15A (myosin XVA)
- DAPP1 (dual adaptor of phosphotyrosine and 3-phosphoinositides 1)
- MMP13 (matrix metallopeptidase 13)
- KRT15 (keratin 15)
- RNASEL (ribonuclease L)
- C8ORF60
- FRS3 (fibroblast growth factor receptor substrate 3)
- RPRM (reprimo, TP53 dependent G2 arrest mediator homolog)
- SPSB1 (splA/ryanodine receptor domain and SOCS box containing 1)
- PTPRH (protein tyrosine phosphatase receptor type H)
- ACBD4 (acyl-CoA binding domain containing 4)
- SMR3A (submaxillary gland androgen regulated protein 3A)
- CST4 (cystatin S)
- MYL5 (myosin light chain 5)
- LOC202181
- RNF122 (ring finger protein 122)
- P2RY6 (pyrimidinergic receptor P2Y6)
- MRM1 (mitochondrial rRNA methyltransferase 1)
- GUSBP3 (GUSB pseudogene 3)
- LIN7B (lin-7 cell polarity scaffold B)
- ATAD5 (ATPase family AAA domain containing 5)
- NPIPB15 (nuclear pore complex interacting protein family member B15)
- C1QTNF3 (C1q and TNF related 3)
- CERT1 (ceramide transporter 1)
- NOTCH4 (notch receptor 4)
- PTX3 (pentraxin 3)
- CLCA1 (chloride channel accessory 1)
- TNFSF12 (TNF superfamily member 12)
- RHOBTB1 (Rho related BTB domain containing 1)
- PODNL1 (podocan like 1)
- PBLD (phenazine biosynthesis like protein domain containing)
- ITPKC (inositol-trisphosphate 3-kinase C)
- MXD3 (MAX dimerization protein 3)
- AHDC1 (AT-hook DNA binding motif containing 1)
- ACVR2B (activin A receptor type 2B)
- TIMM50 (translocase of inner mitochondrial membrane 50)
- MAPK12 (mitogen-activated protein kinase 12)
- ALPK1 (alpha kinase 1)
- GCNT2 (glucosaminyl (N-acetyl) transferase 2 (I blood group))
- SNTA1 (syntrophin alpha 1)
- HLX (H2.0 like homeobox)
- XYLT2 (xylosyltransferase 2)
- NFKBIL1 (NFKB inhibitor like 1)
- TSPAN15 (tetraspanin 15)
- FCGR2A (Fc gamma receptor IIa)
- GUCY1B2 (guanylate cyclase 1 soluble subunit beta 2 (pseudogene))
- WFDC2 (WAP four-disulfide core domain 2)
- TRAF2 (TNF receptor associated factor 2)
- FBXW12 (F-box and WD repeat domain containing 12)
- CNKSR2 (connector enhancer of kinase suppressor of Ras 2)
- CNPY3 (canopy FGF signaling regulator 3)
- MCC (MCC regulator of Wnt signaling pathway)
- CCNE1 (cyclin E1)
- DOCK1 (dedicator of cytokinesis 1)
- H4C3 (H4 clustered histone 3)
- MUC3A (mucin 3A, cell surface associated)
- RNPEPL1 (arginyl aminopeptidase like 1)
- CCNT1 (cyclin T1)
